# DCTN4

Organism: Homo sapiens
Source: Harmonizome dataset CM4AI KOLF21J CRISPRi Gene Perturbation Atlas
Set type: gene perturbation
Association: gene-gene perturbation associations by differential expression of gene A following perturbation of gene B
Measurement: gene expression by RNA-seq

dynactin 4 (p62).  (NCBI Entrez Gene Database, 51164)

Increased expression (363):
PAG1, HPD, OR2AG2, CDH18, COL16A1, OPN1SW, SLC61A1, OR51I2, ORAI3, FBLN5, NLRP7, ILDR2, CFAP61, ZBTB41, NRL, ZNF823, SPATA32, WDR81, FBXO31, SULT4A1, IDO2, TGFA, DKKL1, ZFAND2B, TLCD2,
C1orf116, PON3, ZNF25, IGSF5, EPHA5, MOGAT1, ZNF226, SP140L, OTOA, LMLN, WIF1, BMP5, LIAT1, HEPHL1, TMEM190, PGGHG, SVOPL, ELMO3, NPIPA1, FOXJ1, TXNDC8, PPARGC1A, DHDH, CRHR2, TMEM151B,
UGT1A8, LRRC66, CD5, SPHK1, IL11RA, RASL10A, MYO7A, A4GALT, MTSS1, PI15, HPCAL4, PPARG, EGFL6, CABP4, TMEM200C, SOX15, HYAL1, PRSS35, ASB14, SYNDIG1L, FNDC7, EP300, FOXO3B, TGFBI, TGFB2,
SPN, CA13, CA1, SLC5A12, KIAA0319, CHGB, NOL4, TRIM47, TMEM129, NUDT17, AKT3, TRPC3, NHEJ1, GSTM3, VSTM2A, PROB1, SUSD5, AIFM3, KCNJ3, CACNA1F, CCDC39, GUCY2D, ABCC2, PRDM6, ENKUR,
MYPN, XKRX, THBS3, RASD2, PCP4L1, KCND1, BCO2, FASTKD5, GATA5, STAC3, STAC2, DUSP18, ZNF689, HCFC2, TOX2, USP46, SMPX, SPMIP10, SPICP3, CIMAP1D, C19orf85, H2BC8, SPAAR, ACP4, ZFTRAF1,
ABITRAM, H3C1, BPNT2, YPEL4, MYH8, ZNF221, DUSP7, LMNTD2, GDF6, PNPLA5, GPR135, CGREF1, FLT3LG, VASH1, PRRG3, ERVFRD-1, ARL5C, C1orf216, RNPEPL1, KBTBD12, ARHGDIB, ARHGDIG, P2RY8, COL19A1, ZNF583,
SBK2, HLF, ZNF776, L1CAM, TAS1R1, FMR1NB, SAMD13, CASKIN1, PP2D1, RECQL5, IDE, GLIPR1L1, TMEM179, GJD2, PIWIL3, C6orf118, SEMA3C, PDE1B, REC114, IAPP, HRH3, DNAH3, CLPSL2, TBPL2, NCR3LG1,
ECE2, STBD1, COL28A1, ALAS2, ZNF365, ACRV1, ARHGAP20, RHPN1, GAB3, TMEM37, CNPY4, MR1, SMAD9, CPZ, C3orf70, BCL2L15, KCNJ10, GH2, PXT1, FUT9, ZNF497, FUT3, SLITRK1, PLGLB1, ITLN2,
ZNF382, ARL11, UBXN10, BOLL, TSPAN10, PEX11G, PIK3IP1, TIGD3, RARB, UGT2B17, FJX1, INHA, KLK7, PCDHA11, DCDC2B, SLC6A13, KLK10, CCDC24, ENTPD3, P2RY11, OR2F1, ART1, DUOX1, RNFT1, FOXP4,
CTNNA2, ZNF546, POF1B, EFCAB8, SYNE3, ADORA1, CYP2C18, ICAM3, ACSBG1, LSMEM1, FSHR, KIF6, KLK5, NR2C2AP, CNGB3, MSANTD1, WNT10B, C16orf54, ISLR2, LKAAEAR1, CLEC2A, CTDSP1, MAGEC3, ZNF774, GAS2L1,
LOXL4, JAM2, CDC42EP4, GGN, AHRR, KLHL29, RDH10, RBP5, SPACA5, TPPP, UPK1A, SERTM1, LRRC27, CHRNA10, GPA33, ANKRD44, RAMP1, ST8SIA4, KCP, CYP4B1, SNAI1, GPT, ELL3, MYOZ1, WNT5A,
PAH, ZFHX3, NAT1, TMPRSS15, TSPAN15, CYP2J2, PTPN7, KCNH1, CHAT, OTOGL, RBKS, TEX36, LCP1, CASR, SPATA18, DNAH1, ZNF419, INPP5E, DNAH5, KLHDC2, ENOPH1, TSPAN9, ACYP1, CLBA1, TDRD12,
HTR3A, NIT2, TCHP, IFT172, PPARD, SETD5, ADM2, IMMP2L, PHB1, EEA1, NT5C2, MDM4, SEMA3A, WTAP, HIF1AN, HMOX2, ZNF189, TOMM70, VGLL4, UBTD2, TRMT1, COL25A1, SPIN3, RGS5, SPATA7,
PIAS2, TBC1D5, COA5, ZFP42, CACNA1B, SRP54, ATF7IP2, MED28, FAM76A, C1orf198, SNTB1, ATAD5, LSM8, KHDRBS2, UBE2G1, SLC39A13, OAF, ETF1, FBXO32, PPM1N, LMTK1, TRIL, MX1, DOCK10, SLC16A8,
LACC1, RSPH6A, ITPKB, TMEM234, MYBPC2, PUM2, OR2A12, MAP2K7, MIPOL1, ANKRD30BL, ESR2, ZBTB20, BLTP1

Decreased expression (197):
KCNK12, MRNIP, NDE1, DBNDD1, TAF1A, TRIM62, NRSN2, VGLL3, CARF, HARBI1, TMEM106A, DMWD, CCDC82, CYB5D2, AFP, DSEL, MMP15, FAM53A, PIP5K1C, FGF14, MXD4, TRPM4, PIK3R5, MAPRE3, NDUFAF3,
CELSR3, LY6G5B, NOL12, INPP5J, FBXL15, FZD6, MRAP2, RNF113A, ZNF800, CYTIP, MADD, SEMA6C, ZNF501, SMOC1, LIPE, TOLLIP, TLE2, STAC, COG1, MED13, CROT, CSF1, HLA-DRB1, CASKIN2, PLEKHM1,
NPIPA2, ZSCAN23, RBM43, ADAMTSL4, UNC45A, FBLN2, NAIP, SAXO6, PICK1, LRRC19, SYNE1, UTP25, CAMTA2, TEX14, TYW2, MTCH2, PLOD3, LYPD3, HSD17B6, PLLP, EPHA4, DNAI4, PLPPR2, ZNF335, MLXIPL,
SIT1, TENT5C, CCDC7, PECR, SLC18A2, C11orf65, GPR39, HHIP, NPHS1, FBXL3, BEND5, ZNF839, GNA11, STK11IP, HPS6, XIAP, FAM162A, KLHDC4, RFK, SRFBP1, PSMD10, TMEM232, PAK2, ZNF576, CCDC107,
RAPGEF4, CCDC136, MYO1C, ENTPD7, ARFGAP3, SAP30, TRIM46, PHF13, KLKB1, TMUB1, SIPA1, STIMATE, MMP2, SANBR, DDX20, NGDN, ZDHHC18, PSMB4, LNPEP, DPPA2, DYNLT5, FCHO1, DDX60, JMJD6, RPL18A,
PRMT6, SLC30A5, BRINP1, CHST14, KNDC1, EMB, PFDN6, CLASRP, NUP133, MZT1, VMA22, SLU7, MDFI, SLC35B4, CANX, NHLRC2, STXBP2, TMEM231, ZNF26, SELENOP, BCDIN3D, ZIC3, LMF1, VCF2, GBGT1,
RAB40A, IL34, GALNS, PCDHA12, MFSD6, APLP1, ZNF641, GFOD2, WRAP53, ZNF513, TMEM167B, ZNF329, CMYA5, MAGT1, AIF1, AKR1A1, COPRS, MYSM1, ARHGAP39, TERF2, SUCLG1, PRKD3, KIF3B, EFCAB11, DOCK5,
SLC2A1, DPY30, ATXN3, PCDH10, TRIM3, NIPAL3, LCA5, HNRNPU, SMYD2, C1orf50, DMAP1, CRYGD, COG4, C1QTNF6, TNFSF11, NFKBIA, NMNAT1, MED18, CNP, SLC6A8, TRIM24, NHP2
